Organism: Homo sapiens
Source: Enrichr library LINCS L1000 Chem Pert
Set type: genes differentially expressed after treatment with a drug or compound
Resource: https://clue.io/

Up-regulated or higher (50):
NPBWR2, CEP104, ST3GAL6, CDC25C, LOXL1, DCAF11, CRISP3, HSPG2, AGK, ABCE1, TCFL5, DNAJB2, PPID, LMO4, HNRNPM, IGHM, RPL39L, NR2F6, XBP1, KNG1, ARL2BP, ITGA2B, KIF15, PRG4, KHSRP,
ITGB3, NPAS2, MSH6, MELK, PMPCA, DICER1, COPS8, NR1H2, PTMA, HSPH1, IFRD1, HUNK, ULK2, EPS8, ADARB1, HUS1, SIGLEC8, ESR1, PTPN13, L1CAM, TAF6, RARB, FAM234B, PRDM5, SPICE1

Down-regulated or lower (56):
DHDDS, LAMA3, KAZN, TMCO1, BAHCC1, AOX1, PIK3C2B, AASDHPPT, BCR, BHLHE40, CDC40, KIAA0753, LRRC15, NHLRC2, CLDN18, NALF1, FBRS, ATP2B1, NTRK2, DYRK1B, FAM149B1, APC2, BICD2, ALX3, HLA-DMA,
ZYX, GRM2, FAM120C, CROCC, HMGCS1, ADM, CCL5, HMGCR, CCR9, BCLAF1, FAM215A, GRN, CHMP6, TRIM13, FAM153A, CPNE6, CENPS, HSPA1A, APC, SMNDC1, EIF4EBP1, CDHR1, ARHGAP15, CHRNG, ZSCAN12,
GATA1, SH3BP5, AGL, EHMT1, RBM15B, SLC5A6

Set: CPC012 ASC 24H-geldanamycin-10.0
